# BRD-K55827386_-666_MCF7_6.0_h_10.0_um

Organism: Homo sapiens
Source: Harmonizome dataset LINCS L1000 CMAP Signatures of Differentially Expressed Genes for Small Molecules
Set type: small molecule perturbation
Association: gene-small molecule associations by differential expression of gene following small molecule perturbation
Measurement: gene expression by L1000 assay

Increased expression (65):
- CD14 (CD14 molecule)
- ALOX5 (arachidonate 5-lipoxygenase)
- PRR15L (proline rich 15 like)
- COL1A2 (collagen type I alpha 2 chain)
- DPYD (dihydropyrimidine dehydrogenase)
- PTN (pleiotrophin)
- FGR (FGR proto-oncogene, Src family tyrosine kinase)
- GSDMB (gasdermin B)
- GRB7 (growth factor receptor bound protein 7)
- CLEC5A (C-type lectin domain containing 5A)
- VCAN (versican)
- RGCC (regulator of cell cycle)
- TYMP (thymidine phosphorylase)
- VAV3 (vav guanine nucleotide exchange factor 3)
- RTN2 (reticulon 2)
- GJA1 (gap junction protein alpha 1)
- CRABP2 (cellular retinoic acid binding protein 2)
- LTA4H (leukotriene A4 hydrolase)
- TESK1 (testis associated actin remodelling kinase 1)
- SLC7A7 (solute carrier family 7 member 7)
- ABCG2 (ATP binding cassette subfamily G member 2 (JR blood group))
- PAPSS2 (3'-phosphoadenosine 5'-phosphosulfate synthase 2)
- AIDA (axin interactor, dorsalization associated)
- SCG5 (secretogranin V)
- CX3CR1 (C-X3-C motif chemokine receptor 1)
- MTSS1 (MTSS I-BAR domain containing 1)
- EIF5A (eukaryotic translation initiation factor 5A)
- EFEMP1 (EGF-like fibulin extracellular matrix protein 1)
- SERPINA1 (serpin family A member 1)
- GBP2 (guanylate binding protein 2)
- CD44 (CD44 molecule (IN blood group))
- SCGB1D2 (secretoglobin family 1D member 2)
- VSIG4 (V-set and immunoglobulin domain containing 4)
- 1060P11.3
- ITGAM (integrin subunit alpha M)
- NT5E (5'-nucleotidase ecto)
- MKNK1 (MAPK interacting serine/threonine kinase 1)
- FRY (FRY microtubule binding protein)
- IL13RA1 (interleukin 13 receptor subunit alpha 1)
- XIST (X inactive specific transcript)
- CYBB (cytochrome b-245 beta chain)
- PCSK5 (proprotein convertase subtilisin/kexin type 5)
- PELI1 (pellino E3 ubiquitin protein ligase 1)
- DEPP1 (DEPP autophagy regulator 1)
- SCGB2A1 (secretoglobin family 2A member 1)
- STS (steroid sulfatase)
- CAV1 (caveolin 1)
- MAOA (monoamine oxidase A)
- PPP2R5E (protein phosphatase 2 regulatory subunit B'epsilon)
- LMO3 (LIM domain only 3)
- SAT1 (spermidine/spermine N1-acetyltransferase 1)
- HAPLN1 (hyaluronan and proteoglycan link protein 1)
- MEIS2 (Meis homeobox 2)
- CAPN2 (calpain 2)
- SPARC (secreted protein acidic and cysteine rich)
- MME (membrane metalloendopeptidase)
- TNFSF10 (TNF superfamily member 10)
- HEBP2 (heme binding protein 2)
- TRIM2 (tripartite motif containing 2)
- ACP3 (acid phosphatase 3)
- PDE4B (phosphodiesterase 4B)
- TCF7L2 (transcription factor 7 like 2)
- PTPRF (protein tyrosine phosphatase receptor type F)
- FILIP1L (filamin A interacting protein 1 like)
- PTGIS (prostaglandin I2 synthase)

Decreased expression (61):
- AGR2 (anterior gradient 2, protein disulphide isomerase family member)
- ALDH3A1 (aldehyde dehydrogenase 3 family member A1)
- AQP3 (aquaporin 3 (Gill blood group))
- ATP6V0E1 (ATPase H+ transporting V0 subunit e1)
- BASP1 (brain abundant membrane attached signal protein 1)
- BMI1 (BMI1 proto-oncogene, polycomb ring finger)
- BTBD3 (BTB domain containing 3)
- CA12 (carbonic anhydrase 12)
- CLU (clusterin)
- CRISP3 (cysteine rich secretory protein 3)
- CRISPLD2 (cysteine rich secretory protein LCCL domain containing 2)
- CXCL12 (C-X-C motif chemokine ligand 12)
- DDX3Y (DEAD-box helicase 3 Y-linked)
- DEFB1 (defensin beta 1)
- DUSP5 (dual specificity phosphatase 5)
- EIF1AY (eukaryotic translation initiation factor 1A Y-linked)
- FZD7 (frizzled class receptor 7)
- GALNT3 (polypeptide N-acetylgalactosaminyltransferase 3)
- GATM (glycine amidinotransferase)
- GRWD1 (glutamate rich WD repeat containing 1)
- ID2 (inhibitor of DNA binding 2)
- IFITM1 (interferon induced transmembrane protein 1)
- IGKV4-1 (immunoglobulin kappa variable 4-1)
- JARID2 (jumonji and AT-rich interaction domain containing 2)
- KAZN (kazrin, periplakin interacting protein)
- KDM5D (lysine demethylase 5D)
- LTF (lactotransferrin)
- MAP7 (microtubule associated protein 7)
- MGLL (monoglyceride lipase)
- MSL2 (MSL complex subunit 2)
- NAT1 (N-acetyltransferase 1)
- NFATC3 (nuclear factor of activated T cells 3)
- NPY1R (neuropeptide Y receptor Y1)
- NUP98 (nucleoporin 98 and 96 precursor)
- PCM1 (pericentriolar material 1)
- PDGFA (platelet derived growth factor subunit A)
- PDZK1 (PDZ domain containing 1)
- PLAC8 (placenta associated 8)
- PROM1 (prominin 1)
- PRR4 (proline rich 4)
- RHOBTB3 (Rho related BTB domain containing 3)
- RPS4Y1 (ribosomal protein S4 Y-linked 1)
- RRP8 (ribosomal RNA processing 8)
- RRS1 (regulator of ribosome synthesis 1)
- RUNX3 (RUNX family transcription factor 3)
- S100A2 (S100 calcium binding protein A2)
- SATB1 (SATB homeobox 1)
- SEL1L3 (SEL1L family member 3)
- SERPINE2 (serpin family E member 2)
- SIK1 (salt inducible kinase 1)
- SLC27A2 (solute carrier family 27 member 2)
- SLC39A8 (solute carrier family 39 member 8)
- SLCO1B3 (solute carrier organic anion transporter family member 1B3)
- TATDN2 (TatD DNase domain containing 2)
- TCFL5 (transcription factor like 5)
- TCIM (transcriptional and immune response regulator)
- TENT5A (terminal nucleotidyltransferase 5A)
- TMEM185B (transmembrane protein 185B)
- TRIM44 (TRIM family member 44)
- TSPAN13 (tetraspanin 13)
- TSPAN8 (tetraspanin 8)
